Gene list: CPC016 A549 24H-mianserine hydrochloride-10.0
Species: Homo sapiens
Database: Enrichr library LINCS L1000 Chem Pert
Set type: genes differentially expressed after treatment with a drug or compound
Resource: https://clue.io/

Up-regulated or higher (33):
ALDH3A2, ARF6, ASMTL, ATP6V1D, ATXN10, BTF3P11, CA12, CAP2, CEP76, CMAS, CTNNA1, DRD1, DYRK1B, H2BC8, IL13RA1, LMO4, MAP2K2, MEIS3P1, MLEC, MTMR7, NBR1, NCR3, PDLIM4, PLCE1, PLIN3,
PPIC, PSEN1, PTPRF, TALDO1, TANC2, TRIB3, UBR7, XK

Down-regulated or lower (31):
- ATF4 (activating transcription factor 4)
- HCG4B (HLA complex group 4B)
- DR1 (down-regulator of transcription 1)
- RFC2 (replication factor C subunit 2)
- MRPS2 (mitochondrial ribosomal protein S2)
- C3 (complement C3)
- B4GALT1 (beta-1,4-galactosyltransferase 1)
- ATF7IP (activating transcription factor 7 interacting protein)
- CD7 (CD7 molecule)
- ARHGAP35 (Rho GTPase activating protein 35)
- ADCK2 (aarF domain containing kinase 2)
- BRIX1 (biogenesis of ribosomes BRX1)
- DNASE1L1 (deoxyribonuclease 1 like 1)
- KXD1 (KxDL motif containing 1)
- ZNF79 (zinc finger protein 79)
- SLC22A1 (solute carrier family 22 member 1)
- FAM120A (family with sequence similarity 120 member A)
- NRIP3 (nuclear receptor interacting protein 3)
- B4GALT7 (beta-1,4-galactosyltransferase 7)
- BLK (BLK proto-oncogene, Src family tyrosine kinase)
- ARID1A (AT-rich interaction domain 1A)
- ADARB1 (adenosine deaminase RNA specific B1)
- BMP2K (BMP2 inducible kinase)
- CDC45 (cell division cycle 45)
- CCDC92 (coiled-coil domain containing 92)
- DTNB (dystrobrevin beta)
- SLC35F2 (solute carrier family 35 member F2)
- ESS2 (ess-2 spliceosome associated protein)
- NPR2 (natriuretic peptide receptor 2)
- ZNF148 (zinc finger protein 148)
- DENR (density regulated re-initiation and release factor)
